Set: KDM3B
Species: Homo sapiens
Database: Harmonizome dataset CM4AI KOLF21J CRISPRi Gene Perturbation Atlas
Description: lysine (K)-specific demethylase 3B.  (NCBI Entrez Gene Database, 51780)
Set type: gene perturbation
Association: gene-gene perturbation associations by differential expression of gene A following perturbation of gene B
Measurement: gene expression by RNA-seq

Increased expression (246):
PTTG2, SIGLECL1, CTRC, XAF1, SPINK4, TBX18, RRAD, ADTRP, GJB5, PAX7, ROBO4, RPL41, NAPSA, CPNE6, CYP26C1, PIGZ, SRL, SIX2, FAM187B, FOLR1, LDHD, CD6, NOTUM, KCNIP3, ZC2HC1B,
PRG2, PASD1, ASCL1, NLRP9, MMEL1, SPDYE2B, ZPLD1, FRMPD2, RNASE2, CCDC87, FGF3, TTLL8, MAGED4, TCP11, MYO1G, CPLX4, PRR22, SLC22A6, HES2, PLA2G10, PLIN4, TEX53, RPL10L, ZAR1, ALX4,
PKD2L1, ASB5, CYP4F3, RDH8, GRAP, OR52E5, ZNF728, GBP1, GMCL2, FAM240A, LOC124906010, LOC124904542, PEAK3, CCDC190, WDR97, CCDC187, CALHM5, CCDC198, SPATA22, SELL, MIA, GDF10, PTP4A1, OR51B5, OLAH,
DAO, MAGEB3, GGT5, RAB44, SLC9A2, OR2L2, MYOT, ARL14EPL, PXDC1, LGSN, GPR85, STARD6, TARM1, C7, CDKN2A, NPFF, IL12RB1, THEM5, RGS11, NPHS2, CDH19, CCL15, DYTN, PPP1R14C, FBXO40,
ILDR2, CHRNA1, CHIT1, TEAD3, SCGB1A1, ITGA10, SLC6A13, NIPAL4, TRIM55, OXGR1, ZNF132, MYF6, ZBP1, CSTA, FNDC1, ADORA3, ITGBL1, KLF1, TMEM204, GLT1D1, TOPAZ1, OCM, CLPSL1, RBBP8NL, LRRC74B,
CLCA2, SMPD1, TEX26, GOLGA8M, PDK4, APOL1, DMRTB1, LAMP5, RTN4RL1, CSF1R, PSG9, DND1, HSD11B1, AMH, PDCD1LG2, SIGLEC15, LRRC31, NTN5, SYNGR4, OTOP1, RORB, EPHB1, HS3ST3B1, KCNK10, FRS3,
MC1R, LOC124900192, ODC1, COQ9, PPP4C, SACK1E, NAGK, ADARB2, CDC14B, FZD6, CCND2, CD7, NR2E3, NEGR1, SNRNP25, APOA1, CRB1, AKIRIN2, SLC24A5, DPPA3, HEG1, MAP4K2, INO80C, DDX6, BEX3,
UBP1, NODAL, WDSUB1, ACTN3, NELFCD, NFE2L3, DCTN1, CHCHD2, NARS1, EPS15, AUH, ZNF761, ZNF699, RBM15B, TXNDC5, CCDC51, PBX1, SLCO1B1, RAD50, ACBD6, ZNF532, APOC1, DIPK2A, GSK3A, ILKAP,
PHF8, GADD45A, NUDT21, CD163L1, CTSO, RHOB, SNX21, SLC4A10, SLC25A32, LIG3, DHX36, SLC2A3, EPHA8, PET117, PEX14, TPI1, EEF2, FHIP1B, MARCKS, ZNF501, KLHL3, COL5A2, ZNF268, DNAJC16, PPP1CC,
ORC5, TUBGCP6, VANGL1, MYH7B, TIMM9, ELF1, NMRK1, ZNF547, FNDC4, BNC2, SET, CYP27C1, CCDC78, DPY19L3, NFIA, CNKSR3, ALOX12, FBLN1, CAPN7, ORC1, BTF3

Decreased expression (139):
- LRRC17 (leucine rich repeat containing 17)
- KCNMB4 (potassium calcium-activated channel subfamily M regulatory beta subunit 4)
- KLF8 (KLF transcription factor 8)
- GRIN3A (glutamate ionotropic receptor NMDA type subunit 3A)
- SLC26A7 (solute carrier family 26 member 7)
- GLUD2 (glutamate dehydrogenase 2)
- KLHDC8A (kelch domain containing 8A)
- FAM78A (family with sequence similarity 78 member A)
- METTL3 (methyltransferase 3, N6-adenosine-methyltransferase complex catalytic subunit)
- DRD4 (dopamine receptor D4)
- REEP6 (receptor accessory protein 6)
- PHF24 (PHD finger protein 24)
- ASB17 (ankyrin repeat and SOCS box containing 17)
- RIMBP2 (RIMS binding protein 2)
- POTEF (POTE ankyrin domain family member F)
- ITPKA (inositol-trisphosphate 3-kinase A)
- CYP4F12 (cytochrome P450 family 4 subfamily F member 12)
- NAT16 (N-acetyltransferase 16 (putative))
- PANO1 (proapoptotic nucleolar protein 1)
- GUCY2D (guanylate cyclase 2D, retinal)
- TGM3 (transglutaminase 3)
- SHISA7 (shisa family member 7)
- KCNE1 (potassium voltage-gated channel subfamily E regulatory subunit 1)
- SLC37A2 (solute carrier family 37 member 2)
- TGM2 (transglutaminase 2)
- ERAP2 (endoplasmic reticulum aminopeptidase 2)
- TM4SF1 (transmembrane 4 L six family member 1)
- BTLA (B and T lymphocyte associated)
- TMEM225B (transmembrane protein 225B)
- CHCT1 (CHD1 helical C-terminal domain containing 1)
- KASH5 (KASH domain containing 5)
- FOXN4 (forkhead box N4)
- TMEM196 (transmembrane protein 196)
- SPAAR (small regulatory polypeptide of amino acid response)
- PNPLA1 (patatin like domain 1, omega-hydroxyceramide transacylase)
- AMBP (alpha-1-microglobulin/bikunin precursor)
- FOSL2 (FOS like 2, AP-1 transcription factor subunit)
- ISM2 (isthmin 2)
- FAM153A (family with sequence similarity 153 member A)
- SACK1A (scaffolding CK1 anchoring protein A)
- PPBP (pro-platelet basic protein)
- CHRNG (cholinergic receptor nicotinic gamma subunit)
- DCAF4L1 (DDB1 and CUL4 associated factor 4 like 1)
- CPHXL (cytoplasmic polyadenylated homeobox like)
- ARHGAP20 (Rho GTPase activating protein 20)
- OTP (orthopedia homeobox)
- GNA15 (G protein subunit alpha 15)
- C2CD4D (C2 calcium dependent domain containing 4D)
- PCDH12 (protocadherin 12)
- FCER1G (Fc epsilon receptor Ig)
- FBXL22 (F-box and leucine rich repeat protein 22)
- RAD9B (RAD9 checkpoint clamp component B)
- PPP1R27 (protein phosphatase 1 regulatory subunit 27)
- OR52N2 (olfactory receptor family 52 subfamily N member 2)
- EFCAB3 (EF-hand calcium binding domain 3)
- FZD9 (frizzled class receptor 9)
- GARIN2 (golgi associated RAB2 interactor family member 2)
- DNAJC12 (DnaJ heat shock protein family (Hsp40) member C12)
- TCEAL4 (transcription elongation factor A like 4)
- PLXNA2 (plexin A2)
- RIPOR2 (RHO family interacting cell polarization regulator 2)
- ZNF883 (zinc finger protein 883)
- CNNM4 (cyclin and CBS domain divalent metal cation transport mediator 4)
- RBM17 (RNA binding motif protein 17)
- PRUNE2 (prune homolog 2 with BCH domain)
- ROBO2 (roundabout guidance receptor 2)
- SLC27A1 (solute carrier family 27 member 1)
- GRB10 (growth factor receptor bound protein 10)
- PLAC1 (placenta associated 1)
- NCKAP1 (NCK associated protein 1)
- ERLEC1 (endoplasmic reticulum lectin 1)
- BICRAL (BICRA like chromatin remodeling complex associated protein)
- CLSTN2 (calsyntenin 2)
- SLC9A8 (solute carrier family 9 member A8)
- GABRP (gamma-aminobutyric acid type A receptor subunit pi)
- ANAPC10 (anaphase promoting complex subunit 10)
- AKR1E2 (aldo-keto reductase family 1 member E2)
- GABRA2 (gamma-aminobutyric acid type A receptor subunit alpha2)
- UPP1 (uridine phosphorylase 1)
- ADCY2 (adenylate cyclase 2)
- SUSD5 (sushi domain containing 5)
- MBOAT1 (membrane bound glycerophospholipid O-acyltransferase 1)
- IFT43 (intraflagellar transport 43)
- LZTS2 (leucine zipper tumor suppressor 2)
- ZNF442 (zinc finger protein 442)
- TMEM184C (transmembrane protein 184C)
- BCL7C (BAF chromatin remodeling complex subunit BCL7C)
- CSPG4 (chondroitin sulfate proteoglycan 4)
- RUMY3 (RUMY family member 3)
- TUNAR (transmembrane neural differentiation associated intracellular calcium regulator)
- GNAO1 (G protein subunit alpha o1)
- APOBEC2 (apolipoprotein B mRNA editing enzyme catalytic subunit 2)
- KCTD21 (potassium channel tetramerization domain containing 21)
- GTSE1 (G2 and S-phase expressed 1)
- TMEM8B (transmembrane protein 8B)
- GRIN2A (glutamate ionotropic receptor NMDA type subunit 2A)
- GUCY2C (guanylate cyclase 2C)
- HMGB2 (high mobility group box 2)
- GRIK4 (glutamate ionotropic receptor kainate type subunit 4)
- SPAG5 (sperm associated antigen 5)
- ARL6 (ARF like GTPase 6)
- DACT2 (dishevelled binding antagonist of beta catenin 2)
- DNAAF3 (dynein axonemal assembly factor 3)
- KDM3B (lysine demethylase 3B)
- LACC1 (laccase domain multifunctional purine nucleosidase 1)
- CFAP57 (cilia and flagella associated protein 57)
- AFAP1L1 (actin filament associated protein 1 like 1)
- DDX43 (DEAD-box helicase 43)
- ARL9 (ARF like GTPase 9)
- LMO2 (LIM domain only 2)
- ZNF888 (zinc finger protein 888)
- CEP85L (centrosomal protein 85L)
- POC5 (POC5 centriolar protein)
- LEKR1 (leucine, glutamate and lysine rich 1)
- KRT222 (keratin 222)
- AZU1 (azurocidin 1)
- TSLP (thymic stromal lymphopoietin)
- LOC122539214 (Zinc finger protein LOC122539214)
- LDLRAD2 (low density lipoprotein receptor class A domain containing 2)
- MTMR10 (myotubularin related protein 10)
- XK (X-linked Kx blood group antigen, Kell and VPS13A binding protein)
- KCNAB2 (potassium voltage-gated channel subfamily A regulatory beta subunit 2)
- HM13 (histocompatibility minor 13)
- TCL1B (TCL1 family AKT coactivator B)
- CORO2A (coronin 2A)
- ZFYVE19 (zinc finger FYVE-type containing 19)
- RELCH (RAB11 binding and LisH domain, coiled-coil and HEAT repeat containing)
- RAB3GAP1 (RAB3 GTPase activating protein catalytic subunit 1)
- RPP25 (ribonuclease P/MRP subunit p25)
- BBS4 (Bardet-Biedl syndrome 4)
- MPHOSPH10 (M-phase phosphoprotein 10)
- MRPL15 (mitochondrial ribosomal protein L15)
- TRPS1 (transcriptional repressor GATA binding 1)
- TEK (TEK receptor tyrosine kinase)
- MGAT5B (alpha-1,6-mannosylglycoprotein 6-beta-N-acetylglucosaminyltransferase B)
- TUBB6 (tubulin beta 6 class V)
- A1BG (alpha-1-B glycoprotein)
- MGAT2 (alpha-1,6-mannosyl-glycoprotein 2-beta-N-acetylglucosaminyltransferase)
- ISCA2 (iron-sulfur cluster assembly 2)
